# dyclonine-7022

Organism: Homo sapiens
Source: Harmonizome dataset CMAP Signatures of Differentially Expressed Genes for Small Molecules
Set type: small molecule perturbation
Association: gene-small molecule associations by differential expression of gene following small molecule perturbation
Measurement: gene expression by microarray

Increased expression (100):
DCAF1, ACTR8, UPP1, CCNT2, PLAT, GUCY1B2, MRTFA, MC1R, PDE4DIP, ARHGDIG, CAMTA1, CXCR4, ZBED1, TCP10L, SLC68A1, HMOX1, PRRC2A, KIAA0513, JUNB, RBM34, ACAN, ESR1, COA1, STX7, ASH1L,
AKR1C3, ELK4, S100A8, SBNO2, ARVCF, RRBP1, PASK, SLC7A11, KLF11, SOCS1, SOWAHC, RBBP9, ELOVL5, ACVR1B, AKR1C1, ADD2, KDSR, GSAP, SH2B1, EFNB3, TRD, LYST, GPX2, NCBP1, CPT2,
DESI2, AKR1C2, CTNS, SASH1, PHC1, PYCR3, MMP15, SOX4, NDST2, ZNF79, VDAC3, TXNRD1, RUFY3, CCDC186, STK17B, LRP5L, PNPLA6, MRPS12, EDA, CENPT, FZD7, NEU3, HMGCS1, PDGFA, MEF2A,
ZNF24, ECE1, ABHD18, EGFR, ZNF224, PTPRA, ITGA3, TRIM25, NDE1, IGL, MTSS2, FAAP24, FGL1, RPAP1, ADRB2, PTPN21, ATOSB, PLEKHM1, SLC4A7, PPP3R1, LRP6, OSGIN1, SLC48A1, POLH, LYRM9

Decreased expression (98):
- ABHD14A (abhydrolase domain containing 14A)
- ADAM15 (ADAM metallopeptidase domain 15)
- ALDH1A3 (aldehyde dehydrogenase 1 family member A3)
- ANKRA2 (ankyrin repeat family A member 2)
- ATAD5 (ATPase family AAA domain containing 5)
- BRMS1 (BRMS1 transcriptional repressor and anoikis regulator)
- C21orf91 (chromosome 21 open reading frame 91)
- CA11 (carbonic anhydrase 11 (inactive))
- CAPN15 (calpain 15)
- CEP85 (centrosomal protein 85)
- CLDN9 (claudin 9)
- CLSPN (claspin)
- COCH (cochlin)
- CORO1A (coronin 1A)
- CORO2A (coronin 2A)
- CTC1 (CST telomere replication complex component 1)
- DAPP1 (dual adaptor of phosphotyrosine and 3-phosphoinositides 1)
- DDX54 (DEAD-box helicase 54)
- DENND4C (DENN domain containing 4C)
- DHX35 (DEAH-box helicase 35)
- DNA2 (DNA replication helicase/nuclease 2)
- DYNC2H1 (dynein cytoplasmic 2 heavy chain 1)
- EML4 (EMAP like 4)
- ENTPD7 (ectonucleoside triphosphate diphosphohydrolase 7)
- EXOC3 (exocyst complex component 3)
- FSD1 (fibronectin type III and SPRY domain containing 1)
- GAMT (guanidinoacetate N-methyltransferase)
- GLB1L2 (galactosidase beta 1 like 2)
- GNA12 (G protein subunit alpha 12)
- GPRASP3 (G protein-coupled receptor associated sorting protein family member 3)
- GTF2I (general transcription factor IIi)
- H2AC14 (H2A clustered histone 14)
- H2AJ (H2A.J histone)
- HOXC13 (homeobox C13)
- INAVA (innate immunity activator)
- IQSEC2 (IQ motif and Sec7 domain ArfGEF 2)
- IRF9 (interferon regulatory factor 9)
- KCNK15 (potassium two pore domain channel subfamily K member 15)
- KLHL26 (kelch like family member 26)
- KRT13 (keratin 13)
- LAMB2 (laminin subunit beta 2)
- LAS1L (LAS1 like ribosome biogenesis factor)
- LCP1 (lymphocyte cytosolic protein 1)
- LNPEP (leucyl and cystinyl aminopeptidase)
- LRRC20 (leucine rich repeat containing 20)
- LYPD1 (LY6/PLAUR domain containing 1)
- MAN2B1 (mannosidase alpha class 2B member 1)
- MAP3K20 (mitogen-activated protein kinase kinase kinase 20)
- MAPKBP1 (mitogen-activated protein kinase binding protein 1)
- MED9 (mediator complex subunit 9)
- METTL2B (methyltransferase 2B, tRNA N3-cytidine)
- MFAP2 (microfibril associated protein 2)
- MRNIP (MRN complex interacting protein)
- MSANTD2 (Myb/SANT DNA binding domain containing 2)
- MTA2 (metastasis associated 1 family member 2)
- MXD3 (MAX dimerization protein 3)
- NEIL3 (nei like DNA glycosylase 3)
- NEK3 (NIMA related kinase 3)
- OPA3 (outer mitochondrial membrane lipid metabolism regulator OPA3)
- P3H1 (prolyl 3-hydroxylase 1)
- PARD6A (par-6 family cell polarity regulator alpha)
- PCDHA6 (protocadherin alpha 6)
- PELI1 (pellino E3 ubiquitin protein ligase 1)
- PIP5K1C (phosphatidylinositol-4-phosphate 5-kinase type 1 gamma)
- PLA2G10 (phospholipase A2 group X)
- PPP1R3C (protein phosphatase 1 regulatory subunit 3C)
- PRRG2 (proline rich and Gla domain 2)
- PUS7L (pseudouridine synthase 7 like)
- RAB17 (RAB17, member RAS oncogene family)
- RABL3 (RAB, member of RAS oncogene family like 3)
- RAD51B (RAD51 paralog B)
- RFTN1 (raftlin, lipid raft linker 1)
- RHPN1-AS1 (RHPN1 antisense RNA 1)
- RNF19A (ring finger protein 19A, RBR E3 ubiquitin protein ligase)
- RPUSD2 (RNA pseudouridine synthase domain containing 2)
- SCML2 (Scm polycomb group protein like 2)
- SLC12A8 (solute carrier family 12 member 8)
- SLC25A22 (solute carrier family 25 member 22)
- SLC41A3 (solute carrier family 41 member 3)
- SLC9A2 (solute carrier family 9 member A2)
- SNAPC2 (small nuclear RNA activating complex polypeptide 2)
- SPINK4 (serine peptidase inhibitor Kazal type 4)
- SULT2B1 (sulfotransferase family 2B member 1)
- TAF13 (TATA-box binding protein associated factor 13)
- TBL1XR1 (TBL1X/Y related 1)
- TGFBI (transforming growth factor beta induced)
- THAP1 (THAP domain containing 1)
- THBS3 (thrombospondin 3)
- TMEM254 (transmembrane protein 254)
- TRIM52 (tripartite motif containing 52)
- TRPC4AP (transient receptor potential cation channel subfamily C member 4 associated protein)
- USP6 (ubiquitin specific peptidase 6)
- VSIG10 (V-set and immunoglobulin domain containing 10)
- WDCP (WD repeat and coiled coil containing)
- XPNPEP3 (X-prolyl aminopeptidase 3)
- ZNF282 (zinc finger protein 282)
- ZNF654 (zinc finger protein 654)
- ZNHIT2 (zinc finger HIT-type containing 2)
